Organism: Mus musculus
Source: Enrichr library HDSigDB Mouse 2021
Set type: gene signatures collected for Huntington's disease research
Resource: https://www.hdinhd.org/

Genes (1615):
Spin1, Nif3l1, Gtf2ird1, Hif3a, Fzd9, Sgtb, Enoph1, Hmbox1, Phf1, Tbx19, Qrich2, Paip2, Plin5, Tph1, Cdc50a, Slc16a14, Rab13, Lbx2, Casp4, Timm10b, Zbtb24, Rbms2, Lyrm2, Slco4a1, P3h4,
Foxd4, Colgalt1, Garem2, Emp3, Atxn7l3b, Fam167b, Lmbr1, Smim14, Efcab10, Disp1, Rad50, Entpd5, Gstm2, Fam181b, Bcam, Ate1, Fzd2, Slc25a40, Gphn, Lrrc39, Hivep2, Nacc2, Tmem33, Utp23, Hlcs,
Phf21b, Dock3, Stx17, Esam, Lin54, Furin, Pgpep1, Slc6a12, Hmgcs1, Hsbp1l1, Zmym4, Alkbh8, Hsf4, Atp2a2, Cirbp, Sipa1, Btf3l4, Klhl17, Rassf1, Usp9y, Tnip2, Sprtn, Azin1, Vamp7, Slc4a8,
Mtmr7, Agfg2, Unc93b1, Slc19a3, Rap1gds1, Tcf15, Hace1, Rcc1, Lnpk, Mtmr3, Scrn3, Mcm4, Nfatc4, Tomm20, Cd200, Dync1i1, Rab11fip2, Epha5, Unc119, Cxcl16, Epb41l3, Brat1, Ramp1, Cep68, Taf4b,
Tm4sf1, Mpv17l, Tmx4, Pkn1, Gsap, Fbxo25, Chml, Ano2, Pcdhac1, Stam, Rlf, Map4k1, Clcf1, Bex6, Arl6ip4, Pcolce, Caln1, Adam33, Nfkbia, Adam22, Akap11, mt-Nd6, Braf, Schip1, Tpra1,
Cntnap2, Hic1, Naa35, Eid2b, Rgs4, Stk38, Ezr, Riiad1, Atg4b, Unc79, Nf1, Uso1, Arap1, Dmrtc1a, Rgs9bp, Ehbp1l1, Serac1, Sesn2, Slc39a9, Slc4a10, Slc52a3, Nudt17, Cplane1, Lat, Snhg3,
Pml, Smarcd3, Klhl42, Git1, Mfsd8, Fam43a, Prpf31, Bbof1, Lrrc40, Mmrn2, Pdgfrb, Dtymk, Tmem150a, Tbc1d31, Rpap3, Atg14, Mfsd2a, Tmem54, Abhd18, Slc35b4, Fam98b, Parpbp, Gem, Rhbdf1, Acadvl,
Ift27, Nr1h3, Camta1, Ank3, Kras, Nmnat2, Cox10, Epm2aip1, Scaf8, Atoh8, Hecw2, Ift70a2, Adra2c, Sorcs3, Trnau1ap, Arid5a, Pcgf1, Tram1l1, Tsc22d3, Gdap1, Uimc1, Gpr149, Ndufa9, Vta1, Slc25a32,
Ddx27, Icam2, Tnni3k, Stk11, St6gal2, Fiz1, Stip1, Tcp11l1, Nprl3, Cd4, Ltbr, Med29, Srd5a1, Cfap69, Plcb3, Dync1li1, Chdh, Gen1, Plpp6, Me2, Usp21, Lrrc3, Capn2, Trub1, Dock6,
Trim47, Arsb, Bcat1, Cmtm3, Rufy3, Naf1, Thoc6, Prr5, Ceacam19, P3h1, Ubald2, Eif3g, Spata7, Srarp, Cdc40, Tyrp1, Zdhhc7, Efna4, Sst, Chd6, Tpst2, Fhod1, Pcdha3, Actr10, Taf2,
Mapk9, Slc23a3, Kif7, Per1, Immt, Cebpd, Pik3r4, Ppm1l, Micu3, Guf1, Rnmt, Ppip5k2, Slc75a1, Uqcc3, Nrsn1, Ptpn4, Ppp4c, Lime1, Angpt2, Vps13b, Card10, Pias2, Robo2, Ppcs, Lpar2,
Slc41a1, Palm3, Nxn, Sertad3, Ap1s3, Sar1a, Sf3b4, Pgghg, Bcl3, Heyl, Adrb2, Prmt6, Rps19, Slc25a27, Tasp1, Rpl7l1, Adat2, Gstp1, Tent5c, Scyl3, Msx1, Serpinh1, Lancl1, Mtmr9, Ggt5,
Ptbp1, Eri2, Rhbdf2, Whr1, Hyal1, Galnt13, Map3k13, Dis3, Fads3, Rasgrp1, Pctp, Rexo4, Tmem231, Nln, Dusp23, Terf1, Cpt1b, Higd1b, Ogfod1, Ypel3, Ublcp1, Rgl2, Mapkapk5, Eif4e, Pygo2,
Mob3a, Ccpg1, Inpp5d, Irf5, Rad18, Ptcd2, Cul2, Nrxn3, Traf2, Spink8, Fzd4, Kyat3, Mapkapk2, Trim23, Agpat2, Med25, Clasp2, Tube1, Itfg1, Dnase1l2, Flt4, Dclk1, Casd1, Fbxo36, Prkci,
Actr2, Nlgn1, Zfp28, Polr2j, Pank3, Mtss2, Col25a1, Mak16, Brcc3, Snx4, Tatdn3, Map10, Ramp3, Nrm, Pik3r2, Atr, Plaa, Macrod1, Tnfrsf10b, Tdp1, Akt1s1, Bnipl, Ccnd3, Vps37d, Abca5,
Ak1, Txndc15, Vps8, Tmt1b, Klhl6, Shisa3, Gabpb1, Pbxip1, Chrna10, Ecd, Dvl1, Eva1b, Magi2, Pik3c3, Hdac10, Arfgef1, Rnaseh2c, Gabrb2, Gdf1, Fbxo9, Ric1, Rcan2, Tigd5, Cacul1, Mbd5,
Plekhm3, Apoa1, Dync2i2, Eif4ebp1, Rtca, Armcx5, Sqor, Syt11, Cuzd1, Tmem92, Zswim2, Dhrs4, Stard10, Rfc3, Rnf135, Txndc9, Tceal9, Dock4, Cdk2ap1rt, Dync2li1, Il10rb, Dedd, Dnajc6, Plekhg2, Cxxc1,
Pdgfrl, Sc5d, Magi3, Dus4l, Zc3h13, Mepce, Kbtbd7, Aldh1a3, Ica1l, Nr2c2, Htr4, Xkr9, Tnfrsf1a, Ubr3, Hs6st2, Cckar, Rab3b, Cd320, Psma3, Prrg4, Xpo7, L3hypdh, Rfx8, P3h2, Rasip1,
Slc5a3, Usp33, Pear1, Bdp1, Cox15, Maf1, Fabp1, Cda, Rep15, Dhx34, Pdcd6ip, Sorl1, Hapln1, Cd47, Ralgapb, Kank2, Psmd5, Atf4, Ash2l, Ice1, Trpc1, Slc4a11, Mtrex, Sirt4, Pspn,
Cldn7, Metrnl, Sall3, Tspo, Prkar1a, Nfe2, Rpgrip1l, Lmln, Nadk, Cyba, Itpr3, Pate2, Lancl2, Xrcc3, Smco4, Ubald1, Mmp9, Rxra, Tfap2c, Mysm1, Lsm10, Ddit4, Ptprr, Parp2, Clock,
Rgs7bp, Utp25, Gpr35, Ankrd35, Akap6, Cchcr1, Cdkl2, Ece1, Gak, Plaur, Rsad1, Sertad1, Hspa1l, Rreb1, Uqcrc2, Lpgat1, Kcnk6, Pnpla2, Rela, Arl1, Gpcpd1, Eif4g3, Azi2, Ica1, Rab24,
Phldb3, Uchl5, Cep83, Cdh8, Isy1, Dhx57, Polr3b, Kcnab1, Acox2, Hmg20a, Nxf1, Otos, Dnajb1, Grn, Ttc28, Psip1, Fbln1, Gps2, Prickle3, Fstl5, Hbs1l, Dscc1, Tmem71, Sec22a, Mapre2,
Pltp, Rab40b, Hhex, Tbc1d19, Dxo, Faap20, Mrpl38, Sdhc, Cdk10, Brd4, Ddit4l, Rab32, Daxx, L2hgdh, Exoc8, Ppp1r3g, Itprip, Rcor3, Stox2, Rplp1rt, Aup1, Rin3, Map2k3, Smim3, Orc3,
Fignl1, Yme1l1, Rims1, Lat2, Grik2, Pth1r, Mcl1, Kif3a, Pafah1b1, Xkr4, Chst14, Gpr61, Atrn, Tmem176b, Plekhb2, Il2rg, Dlg2, Haus8, Scamp2, Pik3r5, Gnrh1, Ttc13, Tcirg1, Csk, Rad1,
Gli1, Kif20b, Gja4, Gsk3b, Myt1l, Wdr3, Mrps30, Gtf2h3, Slc25a15, Ube2j2, Tor2a, Txlna, Ankrd37, Tuba1c, Elovl6, Safb2, Cul5, Myef2l, Scrib, Rfx1, Kpna1, Rasgrp4, B4galnt4, Chek2, Plod1,
Pcsk1, Nae1, Dzip3, Ecpas, Kat8, Psd3, Dmac1, Cpne1, Hsd11b2, Gabrg3, Gas2l1, Calm1, Foxf2, Siah3, Ppp1r3d, Slc38a1, Gpr158, Prps2, Erich3, Ogfr, Plcg1, Plppr4, Slc25a16, Gtf2e2, Stk11ip,
Mfsd6, Med14, Mtmr4, Arrb2, Hspa1a, Tle1, Slc25a36, Hebp2, Six5, Fitm1, Tmx3, Dnm1l, Pnrc1, Mindy3, Unc80, Phkb, Fzd8, Pclo, Msh2, Gtpbp10, Nalcn, Lrrc17, Tgif2, Aimp2, Srrt,
Tgfb1, Gad2, Hmgcll1, Cdk2ap2, Tmod2, Tbcel, Prr14, Ccdc148, Topbp1, Frat2, Jmjd6, Recql4, Mcrip2, Stx12, Caps2, Zwilch, Ccdc43, Wdr35, Ttc8, Ramacl, Tlr5, Dancr, Galm, Nrn1, Gpr137,
Eps8l1, Sat2, Dmpk, Adamts10, Rnf166, Kbtbd6, Phf21a, Bdnf, Efnb1, Tmem176a, Mgat1, Ubp1, Dmxl2, Haus7, Proser2, Eef1akmt2, Otogl, Plcb1, Actn2, Rps21, Lyrm7, Fgf17, Ado, Cbx2, Cxcr4,
Plec, Ehmt1, Tmeff1, Bcl6, Gipc3, Gpr4, Mbd3, Vegfb, Rarg, Map3k6, Akt3, Trdmt1, Rpl36, Tmem100, Ccdc171, Trim12a, Lgals9, Gzmm, Sat1, Ift38, Adgrb3, Spindoc, Supt7l, Sorbs3, Slc39a10,
Dtx2, Med7, Jdp2, Plin2, Dnajc10, Hlx, Api5, Mycbp2, Zranb3, Rnf150, Fcgrt, Rundc1, Prepl, Arhgef19, Bfsp1, Rgs19, Ccer2, Dmac2l, Uck1, Ntpcr, Pcyox1l, Chic2, Ppp1r13l, Usp9x, Vps50,
Slc37a3, Pex6, Eif4e3, Top2b, Sema4b, Itga7, Gart, Klk14, Arih1, Trpm4, Fry, Spmip10, Anapc1, Pheta1, Ykt6, Hspa14, Snap25, Appl1, Bsg, Atl1, Timm23, Notch4, Podn, Vrk1, Lrrc32,
Cldn5, Aurkc, Col5a3, Fbxo22, Serf2, Rph3a, Fkbp5, Axl, Tmed4, Sh3tc1, Boc, Glt8d1, Gper1, Mppe1, Trim6, Slc15a3, Sftpa1, Ola1, Lats2, Fxyd5, Herc1, Abcb6, Cd37, Klhl21, Plk1,
Opa1, Tmub1, Rfx2, Uqcc1, Mknk2, Smtn, Itpr1, Cd151, Ark2c, Kif21a, Reps1, Slc25a41, Ager, Gas7, Hdhd2, Mtr, Phf20l1, Bbs4, Samd1, Dnajc18, Nbn, Psmc2, Plekhn1, Klhdc1, Cyp2s1,
Slc17a9, Larp4b, Sirt7, Rhpn1, Tmem81, Carf, Gpx1, Ankle1, Pla1a, Myo1f, Heatr5b, Rasgrf1, Poldip3, Cgas, Plin4, Inpp5e, Wdhd1, Gstcd, Chmp5, Vat1, Rab6a, Ryr2, Lrrc7, Ephx1, Crbn,
Bpgm, C2cd5, Nanos2, Fgr, Was, Kcne4, Uggt2, Slc19a1, Mrpl32, Samd12, Brwd1, C1qtnf12, Rmp64, Laptm4b, Bicral, Zrsr2-ps1, Sirt6, Pus3, Dzank1, Senp6, Plxnc1, Tpd52l1, Dhrs3, Pms2, Celsr1,
Spacdr, Snx33, Sclt1, Tal1, Banp, Hes7, Ywhaz, Nav3, Napsa, Cks2, Anpep, Dlgap1, Nelfa, Ube3a, Wdr12, Exoc1, Rbm12, Dusp4, Mal2, Klkb1, Dnm3, Creld1, Snrpa, Tbc1d2b, Krit1,
Snrpa1, Dmxl1, Phf7, Foxf1, Tnfsf12, Cnot12, Cltc, Npc1l1, Ankrd13c, Ttc21b, Wbp11, Ccl17, Cstb, Vapb, Atg2b, Btbd8, Med20, Syde1, Abi2, Pnp, Ring1, Serpinc1, Ppp1r18, Scn8a, Prx,
Stxbp2, Ttf1, Cd180, Mef2b, Slc4a1ap, Cox18, Miga2, Hk3, Zkscan7, Psmb2, Iho1, Mblac2, Nek10, Mtx3, Gtf2h5, Ubqlnl, Fbxo38, Tacc3, Golt1b, Itgb5, Sigirr, Katnal1, Rab3il1, Mrps27, Niban2,
Hp, Ift52, Pspc1, Zyg11b, Slc3a2, G0s2, Lnp1, Ubac1, Dnajc16, Bpnt2, Rgs7, Atp6v1g2, Tyk2, Trim8, Pnpla6, Tcf3, Aen, Ctdsp2, Sucla2, Ttc38, Cip2a, Dld, Tcp11, Ipp, Swap70,
Prkaa1, Pard6g, Atad1, Stard6, Fbxo46, Gpr135, Cd63, Anapc16, Pacsin2, Rbm25, Hsf1, Mob3c, Zdhhc23, Arhgap45, Samd13, Eps15, Scarf1, Scn2a, Dtwd2, Gpalpp1, Dram1, Sytl4, Trappc13, Selenoi, Slc50a1,
Norad, Stat1, Pkn3, Exoc6b, Mras, Acp1, Ccser2, Tspan14, Dusp9, Tram2, Cistr, Mbd4, Cdkl5, Fam47e, Agk, Slc7a9, Mex3a, Ltn1, Gprasp1, Srpk2, Slc6a15, Dcxr, Plag1, Kifbp, Cracr2b,
Lrp12, Tead2, Aanat, Cfb, Wdr45, Eef2kmt, Slc6a13, Bace2, Stambpl1, Tmem44, Wbp1l, Sfpq, Khdrbs1, Rufy2, Fbxl7, Ccdc102a, Oxnad1, Spcs1, Fkbp10, Ethe1, Il15ra, Rad17, Farsb, Cep41, Luc7l2,
Ihh, Avl9, Adamts2, P4ha2, Mt3, Gpr137c, Erlec1, Msh3, Fto, Sertad4, Ccnh, Col19a1, Ebi3, Camk4, Mroh6, Hspb1, Inhbb, Ppbp, Pxn, Proca1, Rngtt, Ttc3, Specc1l, Dedd2, Rpe,
Jazf1, Nfkb2, Gramd1a, Isyna1, Tbl1xr1, Rnf14, Stx11, Pmf1, Zbbx, Miga1, Fancm, Tfcp2, Lrp4, Slc25a48, Hsd17b12, Rufy1, Zglp1, Nudt21, Plekho2, Pgap6, Cdc45, Eaf1, Gdpd3, Tcerg1, Rnls,
Mrps6, Stard8, Spaca6, Slc43a1, Smim17, Rbm3, Fktn, Nemp2, Phpt1, Rps16, Slc25a1, Prkd2, Glis2, Cotl1, Lrrc8b, Scn11a, Larp1b, Slc25a39, Pcp4l1, Sash1, Mier2, Atf6, Eya2, Entr1, Pde6g,
Prune2, Axin1, S100a4, Afg3l2, Gabrr2, Ankrd31, Ddah2, Fam229a, Pold1, Srbd1, Fkbp4, Gabra6, Trappc11, Vma21, Trappc5, Ccdc194, Ryr3, Miip, Max, Tepsin, Slc26a6, Efemp2, Lcn10, Hspb2, Ndfip1,
Rbbp9, Casp7, Serinc3, Ppp2r2b, Pard3, Ahi1, Gstm7, Ddhd1, Exog, Dtx3, Ndufa5, Nbeal2, Rbm38, Nudc, Vwc2, Lig4, Hectd2, Tmem216, Casp1, Lrrc49, Mfn1, Nos3, Ranbp17, Lyl1, Itpkb,
Sufu, Scg2, Bcat2, Tgif1, Trim66, Neu3, App, Dpagt1, Aste1, Lrp11, Apex2, Atxn10, Fbxl22, Dlat, Taf9b, Msi1, Vasp, Arpc1b, Bbs7, Fancd2, Nfil3, Cog6, Tdg, Pald1, Akap8l,
Nectin2, Slc43a3, Rnpepl1, Sgip1, Rint1, Ahsa1, Ust, Lsmem1, Nsun3, Ier2, Rrm1, Wdr47, Clu, Pxdc1, Slc7a14, Serpinf2, Scx, Crppa, Lrrtm3, Nudt16l1, Tdrkh, Sec22b, Rhoc, Egfl7, Tsn,
Dhfr, Mob2, Plk4, Hvcn1, Pabpn1, Rfng, Vmo1, Atmin, Polr3f, Rrm2b, Grtp1, Ibtk, Fastkd2, Ddx42, Cops9, Rack1, Ptov1, Atp5pb, Polr2h, Trabd, Ppp6c, Sdad1, Ripor3, Atp13a1, Smg5,
Naaladl1, Trappc8, Sec61a2, Plg, Mbtps2, Ntn4, Vwa8, Cnot3, Nhlrc3, Agfg1, Coa7, Mpz, Maff, Gfm1, Ccsap, Prob1, Lman2l, Abce1, Manf, Scarf2, Ttc14, Sel1l, Gsdmd, Ifi27l2b, Sec23ip,
Chm, Magi1, Fbxw2, Rbm6, Arel1, Slc6a4, Zc2hc1a, Abcd4, Ndufs1, Parvg, Bmp2k, Bag3, Rabl3, Prkacb, Micall2, Vamp4, B4galt6, Sct, Pcbd1, Trip10, Prdm16, Hdac7, Acsl4, Synj1, Ift140,
Rasal3, Clcn3, Trmt9b, Slc12a7, Drosha, Smox, Cdc5lrt1, Cyb561d2, Rsrc1, Mlkl, Naa10, Adam32, Usp13, Tspyl5, Wfs1, Chrm2, Hspb9, Hltf, Impdh1, Ash1l, Ppp1r14bl, Slc30a9, Pik3r1, Nup155, Mapk8,
Clec18a, Lekr1, Ltbp3, Il17rb, Olfm3, Ercc6l2, Gad1, Myo5a, Hdgf, Gpsm3, Eif1ad, Wdr7, Pak4, Zcchc8, Asprv1, Tle3, Mrpl3, Plcl2, Usf2, Kdm4d, Cyrib, Slc8a1, Ftsj3, Inppl1, Spout1,
Odad3, Ncf4, Mtpap, Gnb2, Trim28, Frmpd4, Nags, Foxd1, Selenbp1, Tbc1d9, Mov10, Fndc11, Tmem62, Wfdc6a, Plrg1, Nbea, Zmynd8, Nup133, Rilpl2, Ank2, Atp9a, Prelid3a, Tcf7l1, Dpp7, Pwp1,
S100a6, Nup93, Ppef1, Trim9, Thnsl1, Tcap, Frat1, A4galt, Ppp1r2, Ccdc9, Scoc, Cdc27, Zdhhc18, Cep170, Psma5, Ninj1, Stau2, Upk1a, Dnajc27, Arhgap20, Epha2, Nrep, Syap1, Scfd2, Lrpprc,
Szrd1, Dpp8, Ubap1, Bri3, Sdhaf4, Tmem161a, Hspa1b, Slc39a11, Fstl3, Emx2, Irf3, Kmt5a, Hook2, Prkcz, Cebpb, Dubr, Egfl8, Cox11, Spcs3, Prkag1, Nupr1, Cdkn2c, Dop1a, Rnf38, Spag5,
Tmem18, Slc23a2, Mrps25, Mtch2, Zc3h12a, Rasa1, Pdcd6, U2af2, Ppwd1, Cdk11b, Csnk2a1, Gimap3, Col12a1, Bcl6b, Kri1, Pafah1b3, Hmg20b, Ankrd13d, Zbtb8a, Psmg1, Tecta, Sema6d, Wdr77, Rcn3, Galnt11,
Trappc6b, Wdr17, Sbno2, Pbx1, Ckap5, Lonp2, Eif4h, Mtmr6, Fes, Peg3, Snapc3, Ezhip, Slfn5, Card9, Mapk6, Slc12a6, Trmt11, Itga10, Armcx4, Epor, Impact, Ddhd2, Tarbp1, Rtkn2, Irak1bp1,
Trmt1, Far2, Cryzl1, Ubtd1, Wars2, Sec23a, Rasal2, Slfnl1, Map2, Cmss1, Tor1a, Fyn, Diras2, Mtbp, Vps4b, Tnip1, Lcn6, Dok1, Gatad2a, Prap1, Wdr88, Ppm1n, Sox12, Mad2l2, Ppfia2,
Tab3, Rcc2, Lamb2, Plekhh3, Abcd1, Hectd1, Slc7a5, Engase, Mylk2, Taf8, Rgl3, Dnajb7, Cfd, Pja2, Acadsb, Cap2, Npat, Tor4a, Csf1, Smo, Mrpl30, Nxt1, Dll4, Odf2l, Ubqln1,
Gmps, Sema3f, Dpp9, Cel, Hacl1, Fbxo16, Klf15, Oxct1, Thap4, Gtf2h1, Rab3gap2, Efcab6, Dok6, Pyroxd1, Gimap1, Fbxo2, Dgki, Six4, Tmem91, Wdr6, Pcdha1, Mrps16, Neto1, Srp72, Irf7,
Cacnb4, Amn1, Dhx36, Tmem128, Armc10, Vezt, Card14, Sgsm3, Nop2, Spr, Serinc1, Rbsn, Vps36, Tbx6, Irf1, Stxbp5l, Tmem219, Cfap263, Kat2a, Mia, Evc2, Osbpl7, Ostn, Impa2, Ccdc14,
Ptpra, Ppm1h, Adcyap1, Usp14, Pik3cd, Rce1, Dctn4, Mta2, Smg9, Gmfg, Prlhr, Armc2, E2f4, Wdr44, Armcx3

Gene list: PD Changed Genes In Human Prefrontal Cortex PMID29375298
Study: PMID:29375298
